Gene set: MET knockdown 96h HA1E
Species: Homo sapiens
Database: Enrichr library L1000 Kinase and GPCR Perturbations
Set type: genes differentially expressed after knockdown, knockout, mutation or overexpression of the named gene
Resource: https://clue.io/

Up-regulated or higher (300):
ABCC5, ABHD6, ACKR5, ACOT11, ADAM3A, ADAMTS7, ADGRB2, ADM, ADRA1A, AKAP6, AMELX, ANGEL1, ANKRD36BP2, ANKRD40CL, ANKS1B, AP4E1, APOBR, ARHGAP6, ARL4D, ASB4, ASCL3, ATG4B, ATP2B3, ATXN3, BCORL1,
BLTP1, BTN2A3P, C5, CAMK2B, CASP2, CASS4, CCDC30, CCDC33, CCDC85C, CCR4, CCR7, CD101, CDH20, CDH9, CDK13, CEACAM8, CELF1, CHRNA2, CHRNB3, CHRNB4, CHRNE, CIITA, CNTNAP3B, COQ8A, CPLANE2,
CR1, CSNK1E, CTAGE1, CTCF, CTRL, CYP1B1, DDX42, DIAPH2-AS1, DKFZP434C153, DLGAP1, DLGAP2, DMC1, DOCK3, DOCK5, DRD3, DSTYK, DYRK1A, ECE1, EIF1AY, ELK4, ESRRG, FAM13C, FAM66D, FCGR1A, FER1L4,
FIG4, FLJ11292, FOXN3-AS2, FSTL4, FUT5, GABARAPL3, GABRA5, GAPDH, GDF9, GFM1, GIP, GLT8D1, GMEB2, GNRHR, GPATCH8, GPR45, GPR75, GRK1, H1-1, H2BC11, H2BC15, HCG4B, HCG9, HCN4, HIVEP3,
HOXD9, HPSE2, HRH4, HS2ST1, HS3ST3B1, HYDIN, IFNA21, IGBP1, IL17A, IL21, IMPG1, ING1, INHBC, INPP1, ITGB1, KAT7, KAT8, KCNAB2, KCNE2, KCNH1, KCNJ5, KCNK10, KDM4A, KDM5D, KHDRBS1,
KIF25-AS1, KLF17P1, KLHDC8A, KLHL9, KNL1, KRT19P2, KRT35, KRT84, L3MBTL1, LARP7, LCOR, LOC100130331, LOC100131510, LOC1720, LOC284244, LOC441204, LOC57399, LPAL2, LRFN4, LRTM1, MAGEB3, MAL, MAP7, MAST2, MATN1,
MBD1, MC2R, MCF2, MEP1B, MGAT4B, MGC2889, MID1IP1, MINDY3, MKRN3, MOGAT2, MRAS, MTNR1A, MUSK, MYCN, MYH15, MYO1C, NAG18, NAIP, NECTIN1, NLRP3, NMBR, NPVF, NPY2R, NRBF2, NSUN7,
NYX, OR10H3, OR1E1, OR1F2P, OR2B6, OR2F2, OR2J2, OR3A2, OR52A1, OR5I1, OR7A10, OR7C1, OR7E24, OSGIN2, P2RX2, P2RY6, PACC1, PCDHB17P, PCDHGB6, PCNX2, PDE6D, PDIA2, PHLPP2, PIK3R4, PILRA,
PKD2L2, PLA2R1, POM121L9P, PPARD, PPEF1, PRDM2, PRKG2, PTPRB, PTTG2, QSER1, RAB40A, RADX, RAP2B, RAVER2, RBPJL, RFX3, RIMS2, RNASEL, RNF17, RNF32, RPL13, RPL39, RPS23, RPS27, RPS6KA6,
RTL8A, RUNX3, S100A12, SCN3B, SCN5A, SEC24B, SERPINA6, SFMBT1, SIGLEC8, SIRT7, SLC18A3, SLC25A3, SLC25A30, SLC39A9, SLC4A5, SLC5A7, SLC68A1, SLC6A11, SLCO1A2, SMARCA5, SMG7-AS1, SMIM2, SNRNP200, SNX13, SOCS7,
SOX30, SPACA1, ST3GAL1, SUMO3, SUV39H2, SYF2, SYN2, SZT2, TAB1, TAC3, TAGLN, TAS2R14, TAS2R4, TBCCD1, TCF20, TCL6, TECTA, TOPBP1, TPT1, TRAIP, TRIM26, TRMT44, TRPV5, TSPO2, TSPY1,
TTLL5, TTTY2, UBC, UBE2O, UCHL5, UGT2A3, ULBP1, USP29, USP39, VHL, WARS2, WDR41, WIF1, WNT2B, ZBED4, ZC3H7B, ZCCHC14, ZFHX2, ZNF277, ZNF287, ZNF304, ZNF442, ZNF695, ZNF79, ZZEF1

Down-regulated or lower (300):
ACADVL ACAT1 ADAM30 ADAMTSL4 ADM2 AGFG2 AGRN AMACR AMIGO2 APBA3 APOO ARL3 ARMC9 ARR3 ASAP3 ASRGL1 ATP2A1 ATP2C1 ATP5F1B ATP5MC3 BECN1 BFSP2 BLVRA BMS1 BOK
C16orf95 CABP2 CAMK2G CAP2 CAPZB CCDC134 CCDC70 CCDC86 CCIN CCL27 CCN1 CCN2 CCNL2 CCSER2 CD84 CD9 CDC25C CDKL5 CDKN2A-AS1 CDKN2B CIAO3 CINP CNDP2 CNPY2 COQ3
CPNE3 CRCP CRYBG1 CRYGA CRYGC CSTF2 CT55 DAB1 DCAF11 DDAH1 DDX1 DESI1 DKC1 DNASE2 DNM1 DPH2 DRD4 DUSP11 DZIP3 EFCAB11 EFCC1 EFNA5 EPB41L4A ESD ESYT1
ETV2 ETV3 EXOSC2 FAABTP FAIM2 FAM110D FAM149B1 FBXL8 FGF23 FGF3 FGF6 FGF8 FKBP4 FLJ11710 FOXM1 FSD1 FSTL1 FXYD6 FZD5 GATA3 GFER GFRA2 GIPR GJA9 GLMN
GNAT1 GNAT3 GNL3L GP9 GSK3A GSTCD GSTT1 GTF2A2 GUCA1B GZMM H2AP H2BC14 H3-4 HDAC6 HES2 HFE HIF1A HMG20B HMGB3P1 HOXB9 HRC HSPA8 IDH3B IKBKG IKZF4
IL11 IL11RA IL17RC ITGA3 ITGAE ITSN1 JAK3 JPH3 KCNE1 KCTD2 KDM8 KLK12 KRT32 KRTAP5-9 LAMA1 LFNG LMAN1L LOC100130354 LOC100131298 LOC100131532 LOC79999 LPAR6 LTBP4 MAGEC3 MCM2
MCTS1 ME1 MELTF MEST MFSD12 MINAR1 MIOS MLXIPL MORC1 MOS MPIG6B MRPL4 MSI1 MSN MT2A MTCH2 MUC3A MVK MZF1 NAA35 NAA80 NBN NCKIPSD NCLN NDUFAF5
NDUFB6 NIN NME1 NOL10 NOL3 NOVA2 NPPC NPRL3 NSUN5 OCM2 OLA1 OR2F1 ORC3 P4HA2 PAGE4 PARP2 PBOV1 PCCA PCDHA10 PCDHA5 PCDHB11 PDHB PEX1 PFDN4 PHOX2A
PIGO PLA2G3 PLAA PLEKHO1 PMS2P2 POLL POLR2L POU2F3 POU6F1 PPARG PPIB PRDM5 PRKAA2 PRKACG PRKCA PRRG2 PRSS23 PSMB6 PTGER3 PTPN11 PUF60 PWP1 PXMP4 PYGL QPCTL
QRICH1 RAB40AL RECQL5 RGSL1 RNF38 ROS1 RPL35A RPL39L RPL9 RPS12 RPS13 RPS3A RSU1 RXFP3 SBNO1 SCGB1D2 SCGB2A1 SCLY SDC4 SEC14L3 SERPINH1 SEZ6L2 SFRP4 SFXN3 SHH
SIM1 SLAMF8 SLC2A6 SLC35A3 SLC39A4 SLC6A5 SLC9A5 SOD3 SORT1 SPON2 SSX3 STUB1 TACC1 TAF13 TEF TES THAP11 THOC5 TIGD6 TIMELESS TPI1 TRAFD1 TRAPPC4 TRIM17 TRIM3
TRIM45 TRPM3 TSC2 TSFM TSG101 TSPAN15 TSPAN4 TSR3 TTLL4 TUBB6 USP32 USP34 UTP14A VAC14 VAV1 VEGFB VKORC1 VOPP1 YJU2 ZBP1 ZDHHC4 ZNF771 ZNF783 ZNF91 ZPR1
